Organism: Homo sapiens
Source: Enrichr library RNAseq Automatic GEO Signatures Human
Set type: genes differentially expressed between conditions of a GEO RNA-seq study

Up-regulated or higher (250):
AACSP1, AC013461.1, AC022182.2, AC069063.2, ACSM3, AGAP9, AL354822.1, AL596220.1, ALG10B, ALX1, AP000304.12, AP000769.1, AP1S2, APOBEC3F, ARSD, ATAD3B, ATP10B, ATP12A, ATP13A4, ATP8B3, BAIAP2L1, BBS2, BEND3P1, BMS1P2, BPNT2,
C19orf84, C3, CASTOR1, CAT, CBS, CCDC162P, CCDC180, CCNG2, CCNI, CD59, CDC42EP5, CDK16, CEP112, CH17-431G21.1, CHRM3, CLIC2, CLTRN, COL22A1, CPNE4, CPXM2, CREBRF, CTD-2006C1.13, CTD-2083E4.5, CTD-2331H12.5, CTD-2561J22.3,
CTPS2, CTSH, CTSLP2, CYP11A1, DBX2, DEPTOR, DHDH, DHTKD1, DIAPH2, DNAH6, DOK1, DSCAML1, EFCAB13, ELAVL4, ELK4, ENTPD2, ERG, F8A1, FAM20B, FAM221A, FBXL16, FHIP2A, FNBP1P1, GAB4, GABRR1,
GARIN5A, GCAT, GOLGA6A, GOLGA6B, GOLGA6D, GOLGA8G, GOLGA8N, GOLGA8S, GPRC6A, GRIN2D, GRPR, GRTP1, GYG2, HLA-DQB1, HLA-DQB2, HLA-DRB3, HLA-E, HLA-F, HMGCL, HRH2, HTR7, IFIH1, IGFL3, IRF2, KCNH8,
KLF3, KLHL15, KLHL24, KLHL4, KLHL6, KLK8, LIMA1, LINGO3, LMF1, LOC102724594, LOXL3, LPIN1, M1AP, MARS2, MEIOB, MGARP, MISP, MKRN3, MLH3, MST1L, MT-ATP6, MT-CO1, MT-ND3, MTND5P28, MUPP,
NAIP, NANOGP2, NANOGP8, NDFIP1, NIPSNAP2, NLGN4X, NOXA1, NPIPA5, NSUN7, OLFM2, OOEP, OR13K1P, OR7E12P, OR7E162P, OTOGL, PABPC1P3, PARP12, PCDHB7, PDP2, PEX6, PHEX, PI15, PIK3R1, PIM3, PIR,
PITRM1, PKD1P6, PKD2L2, PLCB1, PLS3, PMP2, PMS2P1, PMS2P6, POU6F2, PPM1B, PPP4R1L, PRKCQ, PROK2, PTGDS, PTPRN, PUDP, R3HDM2P1, RBBP7, RBM11, RDM1, REEP3, RENBP, RFTN2, RFX6, RGS11,
RHEBP2, RHOU, RIPK3, ROBO1, RP11-114H24.2, RP11-1264N5.1, RP11-1415C14.4, RP11-242D8.2, RP11-277E18.2, RP11-350D17.3, RP11-561N12.1, RP11-632K20.7, RP11-640N20.9, RP11-673D15.9, RP11-756P10.3, RP11-78F17.3, RP11-98J23.2, RPS11P6, RUMY3, RUSF1, SEC24B, SERINC5, SLC16A6, SLC16A6P1, SLC9A7,
SMIM24, SNAPC1, SNX30, SOX4, SRGAP2D, SRP54-AS1, SSTR1, STK3, STUM, SULF1, SYAP1, TAS2R43, TEAD1, THAP2, TMED7-TICAM2, TMEM132C, TMEM170A, TMEM187, TRAPPC6A, TRIM34, TRIM60P18, TRIM69, TRIM74, TRPV4, TTC39B,
TUNAR, TXLNG, UBA1, UHRF2P1, USP17L11, VEGFD, VLDLR, VMO1, WDR72, WNT9B, WWTR1, XDH, XG, XRRA1, ZC3H6, ZFHX4, ZFP30, ZFX, ZNF165, ZNF37A, ZNF709, ZNF736, ZNF800, ZP3, ZRSR2

Down-regulated or lower (250):
ANOS2P CACNG4 RP11-577H5.5 MYO19 GAS2L1P2 TRAK2 WDR77 HSPA5 AC009487.6 DOLK TANC1 RPL3P2 ATAD3A EML1 ZNF778 RP5-981L23.2 HSPB2-C11orf52 NSD1 LCT UTY AIMP2 DPF1 STXBP6 CASQ1 S100A1
SMPDL3B BICC1 POP5 LHFPL6 SRY COMMD9 LTF DGCR8 SDF2L1 RP11-568G11.5 H3P6 CCL25 SLC7A7 C1orf94 CTC-429P9.4 POLR3H UBTF BTN1A1 ICAM3 MFSD2A TNN ACKR3 RER1 PDF PDPR
ITPRIPL1 GNAQP1 BHLHA9 POLR2J3 PPIL2 AGAP7P NPY CH507-9B2.5 PXMP2 CNTN2 RIC8A CDH7 THNSL2 CDY4P GPD1 ELP5 RRP12 FKBP11 JAM2 COL13A1 UHRF1 ZFY ADAD2 KLK5 PDK1
ZNF202 UBE2SP1 PHTF1 SLC24A3 DDX3Y RPL5P31 NOS2 RP11-613M10.8 FNDC5 MED22 RP11-1070B7.1 EMP1 TMPRSS11CP ABI3 SLC20A1 LRRC45 DRC9 SUSD5 KCNMA1 RPSAP13 SCN11A CALR TMEM176B H2AC15 RBM19
MATN2 AC069368.3 LMNB1 NAGPA AL513122.1 GSTM5 IPO5P1 PPP1R3G GUCY2F NDUFB4P1 TBL1Y CENPM LRRC4 ZNF35 COMMD5 CRYAB DNMT3B EIF1AY VN1R51P STON2 AF131216.1 RPS4Y1 H3-4 NT5C3B GPS2
SIRT7 SLC38A5 FSAF1 OR2A20P OTOF GRIK1 CTD-3105H18.16 PRMT5 ANKRD33B GSTM3 CDK12 SLC9A8 WDR73 TMPRSS11D INSYN1 SLC12A8 USP40 SAMD5 TMSB4Y DOCK10 ELOF1 PRKY RSPH4A LIMK2 GNRHR2P1
POP7 RP5-1056L3.3 CTD-2192J16.17 DPYSL4 ZNF587B SLC1A2 TRAC RRP36 DZIP1 UTP14A USP9Y MCM5 PPP1R17 ENTR1 IGSF9 DBN1 SLC61A1 CCDC137 OR7E14P RNF25 CPT1C RPL13P12 KRT19 FEN1 SRSF2
BIN3 ACTA1 HCCS HRAS SLC5A6 BAG1 PLEKHO1 AGKP1 OSGEP SHPK MTG1 UPK3BL1 EIF5 COL17A1 LOC102724560 PLXNC1 AC004057.1 AC073109.2 PCDH11Y CITED1 H2AC7 RP11-520B13.8 METTL13 RP11-22B23.1 PACSIN3
RP11-27I1.4 RP11-576C2.1 RAB34 ADAMTS10 KDM5D AP4B1 PTDSS1 RPS26 KNOP1 PRPF19 FLRT2 HECW1 NLGN4Y CTPS1 TOE1 PSMA6P1 HILPDA ACTL11P STX18 DISC1 TGFBI BID ARMC6 NSFP1 INO80
ANKRD17 DSTNP1 MRM2 MCAM AGAP12P PEA15 TXLNGY WDR46 MXRA8 EBNA1BP2 RP11-73M18.2 CDYL2 TIMP4 SRSF6 EMILIN1 HLA-B METTL1 MCM2 ZNG1A NPIPP1 SAMD15 DUSP12 C8orf48 REM2 DNAJC17

Gene set: Juvenile Hd 71Q 109Q GSE124664 1
Study: GSE124664
